Organism: Mus musculus (genes given as human orthologs)
Source: ChEA3 benchmark signatures
Content: genes that go down after a single transcription factor is knocked out, knocked down or overexpressed (GEO study)

Genes (240):
ADGRL4, ADI1, ADSS2, AKAP12, AP1S3, AP2S1, AP3S1, ARF6, ARID1B, ARL3, ARL6IP5, ARPC3, ARPP19, ATF1, ATP1B3, ATP5MC3, ATP5PD, ATP6V0E1, B4GALT1, BASP1, BFSP2, BLMH, CALR, CAMP, CASP2,
CBFB, CCNA2, CD24, CD47, CD52, CD53, CD81, CDC123, CDC42SE2, CDCA8, CDK19, CDK4, CDK8, CEBPA, CHCHD10, CHSY1, CKS2, CLDN25, CNN3, CNOT9, COX5A, COX6A1, COX7A2L, COXFA4, CRIP1,
CSRNP2, CST7, CTSE, DAZAP2, DDIT4, DDX17, DDX3Y, DHX30, DHX37, DNAJC25, DNTT, DROSHA, DYNC1LI2, EDF1, EFHD2, EI24, EIF1B, EIF5A, EMD, ENTPD4, ERH, EXOSC9, FAM107B, FAM53C, FBXL5,
FBXO7, FLT3, FMNL2, FRMD6, FUNDC1, FXN, GAS5, GATAD1, GCSH, GDAP2, GLOD4, GPAT3, H2AZ2, H3C2, HARS1, HIGD2A, HK2, HNRNPK, HPSE, HSD17B8, HSPD1, IFI27, IFI35, IFITM1, IGLC2,
IGLL1, IL1R1, IWS1, JCHAIN, JUP, KHSRP, KLHL42, KLHL9, LAMTOR3, LBR, LEF1, LIMD2, LMNB1, MAMDC2, MANBA, MAT2B, MCM4, MCTS1, MED26, MEX3B, MIEF2, MIER3, MND1, MOGS, MORF4L2,
MRFAP1, MRPL12, MRPL16, MRPS28, MRPS9, MRTO4, MTM1, MTMR9, MZB1, NAA30, NAXE, NCF4, NDUFB8, NDUFS5, NDUFS7, NFU1, NKG7, NME2, NMI, NOL10, NUP85, OGT, OSBPL11, PADI2, PAN3,
PARG, PARP11, PDCL, PDXP, PFAS, PHF5A, PHGDH, PHPT1, PKM, POLDIP3, POLR2G, POU2AF1, PPIA, PPP1CA, PPP1CB, PSMB4, PSMB6, PSME2, PTGES3, RAG1, RAMAC, RBBP4, RBM8A, RCAN3, RNF40,
RPS2, RPS27L, RPS6, RPS9, RRAGC, RRS1, RSL24D1, RSRP1, S100A8, S100A9, SCO1, SDC4, SDF2, SELL, SERINC3, SERP1, SHISA5, SINHCAF, SIRT3, SLC14A1, SLC22A3, SLC25A14, SLC25A24, SLC30A5, SLC35B3,
SLC35F5, SLCO3A1, SMIM14, SNAPIN, SNHG8, SNRPG, SNX17, SREK1, SRP14, SRSF7, SRSF9, STX16, SUMO1, TAF5, TCEA1, TDG, TENT4B, TIMM10, TIMM21, TJP1, TM2D3, TMEM18, TMEM223, TMEM86A, TMX1,
TNFSF10, TRIM17, TRMT61B, TUBA1A, TUBA1B, TUBGCP3, UBE2G1, UGDH, UQCRB, UTP15, VMP1, VPREB1, WDR48, YWHAZ, ZBED4

Experiment: TET2 KO MOUSE GSE27816 CREEDSID GENE 456 DOWN
